# K562 TMP195 10UM 24H

Organism: Homo sapiens
Source: Enrichr library Sciplex Drug Perturbation Signatures 2025
Set type: genes differentially expressed after treatment with a drug or compound
Resource: https://jaspar.elixir.no/

Up-regulated or higher (500):
ABCA3, ABCC2, ABCC3, ACSL4, ACTN4, ADAR, ADCY8, ADGRV1, AFF1, AGAP1, AGPAT3, AKAP9, AKIRIN2, AKR1B10, ALDH1A1, ANAPC10, ANAPC5, ANGPT1, ANTXR2, ANXA2, ARFGEF1, ARHGAP18, ARHGAP21, ARHGAP24, ARHGAP6,
ARID3A, ARIH1, ARL15, ASAP2, ASH1L, ASXL2, ATAD2, ATF7IP, ATP11B, ATP2B1, ATP5F1B, ATP5MC3, ATP6V0A2, ATP9B, AZIN1, BACH2, BAG6, BAZ1B, BBLN, BCL2L1, BCORL1, BRD9, BRWD3, C5AR1, CA12,
CAB39, CABIN1, CAMKMT, CAP1, CAPN2, CAPZA1, CBFA2T2, CCDC6, CCNB1IP1, CCND1, CCND3, CCNF, CD44, CDC45, CDH12, CDK13, CDKAL1, CELF2, CENPF, CFAP161, CHCHD3, CHD1, CHD3, CIZ1, CLCN3,
CLOCK, CLSTN1, CNKSR3, CNOT2, CNTNAP2, COL15A1, COL4A5, COQ10B, COX7A2, CPED1, CPSF4, CREB1, CRY1, CSE1L, CSNK1A1, CTSD, CTTN, CUL5, CWC22, CYRIB, CYTH3, DCP2, DDB1, DENND4A, DENND5B,
DHRS3, DIAPH1, DIS3L2, DLGAP3, DNAAF9, DNAJA1, DNAJB14, DNAJC7, DYM, DYNC1H1, DYNLL1, DYRK1A, E2F3, ECHS1, EEA1, EEF2K, EHBP1, EIF1, EIF2AK2, EIF2B3, EIF4G2, EIF5, ELOC, ENPP3, EPC2,
EPN2, ERBIN, ERC1, ERC2, ERCC1, ERI3, ESYT1, EVI5, EXOC5, EXOSC1, EZH2, EZR, FAM133B, FBXL13, FBXO17, FER, FGD6, FLNA, FLNC, FLOT2, FN1, FOSL1, FOXRED2, FSCN1, GALNT12,
GATAD2B, GINS1, GIPR, GMDS, GMPR, GNAQ, GNB1, GOLT1A, GPR137, GSPT1, GTF2IRD1, GTF3C2, GULP1, GXYLT1, H2AC6, HBG1, HBG2, HDAC3, HDLBP, HECTD1, HIPK2, HM13, HMGCR, HNRNPA1, HNRNPR,
HSP90AB1, HSPA8, HSPD1, IBTK, ICE2, IFT172, IL1RAPL1, IMMP2L, INO80D, IPO9, IREB2, IRF3, ITGA5, ITGAV, ITGB1, ITGB5, KATNBL1, KCNN4, KCTD20, KDM4C, KDM5B, KDM6A, KDM7A, KHDRBS1, KIF13A,
KIF14, KIF2A, KLHL18, KLHL20, KPNA6, KYNU, LAMP1, LARP4B, LARS1, LAS1L, LCLAT1, LDLR, LIMK2, LIMS1, LIN28B, LIN52, LOC112694756, LPCAT3, LRP12, LRP5, LRRC69, LRRFIP2, LUZP1, MACROH2A1, MAN2C1,
MAP3K5, MAP4K3, MAP4K5, MARCHF8, MAST2, MCMBP, MCU, MECR, MED15, MGST3, MICALL2, MIGA1, MKNK2, MLLT10, MLXIP, MON2, MRE11, MRPL13, MRPS10, MRPS11, MRTFA, MRTFB, MSH2, MSH3, MTCL1,
MTDH, MTHFR, MTOR, MTREX, MTUS1, MTX2, MYADM, MYO1D, MZT2A, NAA25, NCAPG2, NCLN, NCOA1, NCOA3, NDUFA10, NDUFA5, NECTIN2, NEK4, NFAT5, NLRP1, NMU, NOL10, NOL4L, NPEPPS, NQO2,
NR2C1, NSD1, NSMAF, NUFIP2, NUP133, NUP54, OARD1, OAZ1, OLA1, OXNAD1, P4HA1, PA2G4, PABPC1, PALS2, PDE4D, PDE8A, PDIA6, PDLIM5, PDPR, PEAK1, PGAP2, PHB2, PHGDH, PHIP, PHTF2,
PIAS1, PIK3C2A, PIK3C3, PIN4, PIP5K1B, PITRM1, PLAGL1, PLCB1, PLEKHA5, PMPCA, POC1B, POLE2, POT1, POTEF, PPARGC1B, PPFIA1, PPIB, PPM1F, PPP1R12A, PPP2CB, PRAG1, PRDX5, PRELID2, PRKAR2B, PRKCB,
PRKCQ, PRKD2, PRKRA, PRMT1, PROS1, PRR14L, PSMB2, PSMD4, PTBP2, PTBP3, PTGES2, PTGES3, PTH2R, PTP4A3, R3HCC1L, R3HDM2, RAB1A, RAB27A, RAB3GAP2, RABGAP1L, RBBP7, RBFOX2, RBL1, RBM15, RCOR1,
REEP5, RERE, RERG, RHEB, RHOBTB3, RNF111, RNF138, RNF14, RNF169, RNF217, ROBO2, RPL5, RPLP0, RPLP1, RPRD2, RPS11, RPS12, RPS21, RPS6, RPS6KA3, RPS6KC1, RSRP1, RUNX1, SAMD4A, SAMD8,
SAPCD2, SASH1, SATB2, SCAF11, SCARB1, SCARB2, SCD, SCMH1, SEC13, SENP6, SERPINB6, SERTAD2, SET, SFSWAP, SFTPA2, SGMS1, SH2B3, SIPA1L3, SKA2, SLC16A1, SLC25A12, SLC25A21, SLC30A9, SLC35G2, SLC7A11,
SLC7A5, SLCO2B1, SMAD3, SMARCC2, SMG7, SMYD3, SNX25, SNX29, SORCS1, SORT1, SOS2, SOX5, SPAST, SPATS2, SPATS2L, SPTA1, SRRM1, SSH2, ST3GAL5, STEAP1B, STIM1, STK38, STRBP, STXBP5, TAF15,
TANGO2, TARBP1, TATDN1, TBC1D8, TBK1, TBL1XR1, TCF12, TGFB1, THADA, THRAP3, THRB, THUMPD2, TIPRL, TLK1, TMBIM6, TMEM131L, TMEM209, TMEM43, TMEM69, TNFAIP8, TOM1L2, TOP2B, TOPBP1, TPM4, TRAP1,
TRIM27, TRPM7, TSC1, TSC22D2, TSEN2, TSPAN14, TTC27, TTC7B, TXNRD1, UBA6, UBE2D2, UBE2E1, UBE2K, UBE2M, UBE2R2, UBE3A, UBR5, UGCG, UGGT2, UNC13D, USP28, USP34, UTP14A, VCL, VEPH1,
VEZT, VTI1A, VWA8, VWDE, WDR44, WT1, WWOX, XPO1, XPO4, ZCCHC4, ZCCHC7, ZDHHC5, ZEB2, ZFC3H1, ZFPM2, ZFR, ZNF100, ZNF217, ZNF277, ZNF562, ZNF609, ZNF638, ZNF652, ZRANB3, ZSWIM5

Down-regulated or lower (500):
AAK1 ABCF1 ABL1 ABL2 ACACA ACIN1 ACSS2 ADAM10 ADAM17 ADAMTS3 ADARB1 ADGRB3 AFDN AFF4 AFG3L2 AGPAT4 ALDH1A2 ANKRD11 ANKRD12 ANKRD28 AP2B1 AP3B1 APOC1 AQR ARHGEF2
ARID4B ARIH2 ASAP1 ASF1B ASH2L ASPM ATG5 ATG7 ATXN2 AUH BBX BCL2L13 BIRC6 BLTP1 BRAF BRCA1 BTAF1 CA8 CALN1 CALU CANX CASP2 CBX5 CCAR1 CCDC88A
CCNY CDC25C CDC27 CDC42BPA CDCP1 CENPE CEP152 CEP350 CEP85 CERS6 CHD9 CKAP5 CLINT1 CLPTM1 CLTC CMIP CMSS1 CMTM4 COMMD1 COMMD10 COPA CORO2A COX5A CPQ CREB3L2
CREB5 CRKL CRPPA CSDE1 CSPP1 CTBP2 CTDSPL2 CTNNA1 CTNNB1 CTSH CYCS DCAF6 DCP1A DDX17 DDX18 DDX50 DDX52 DENND1B DFFA DGCR2 DGCR8 DHX15 DHX9 DLG1 DNAJC6
DNMT1 DNMT3B DNPEP DRC8 DSTYK ECPAS EGLN3 EIF2S3 EIF4E EIF4G1 ELOVL6 EMID1 EMSY ENOSF1 ENSA EP300 EPB41L2 EPC1 EPRS1 ERGIC1 ETFA ETV6 EXOC2 FAF1 FAM117A
FAM120A FAM13B FAM168A FAM171A1 FAM178B FAM193A FANCA FANCI FAR1 FASTKD1 FBXL20 FBXL5 FBXW7 FDPS FHIT FKBP5 FLNB FLT1 FOXJ3 FOXK2 FOXRED1 FRS2 FXR1 FXYD5 G3BP1
GAPDH GAPVD1 GART GBE1 GDI2 GFOD1 GFPT1 GLUL GMCL1 GMPS GNAS GNL2 GOLGA2 GOLGA3 GOLGA4 GPBP1 GPBP1L1 GPC5 GRB10 GSE1 GSK3B GSTP1 GTF2H1 GTF2I HADHA
HBZ HDAC8 HELZ HERC2 HIC2 HIP1 HIPK3 HNRNPD HNRNPK HNRNPM HPCAL1 HSP90AA1 HSPA5 HSPA9 HSPB1 ICA1 ICE1 IGF2BP3 IGSF1 IMMP1L INO80 INPP5B IST1 ITCH ITFG1
JARID2 KANSL1 KCTD3 KDM1B KDM4B KDM5A KIF4A KMT2A KMT2C KMT2E KPNB1 LARP4 LBR LDHA LIN9 LMBR1 LNPEP LONP1 LPIN1 LPIN2 LRIF1 LRRC8B LSM14A LYPLA1 MACO1
MAML2 MAN1A1 MAN1A2 MAPK1 MAPK6 MAPK8IP3 MAST4 MBNL2 MCCC1 MCM3AP MCPH1 MED27 MEIS2 MGA MIB1 MICAL3 MIMS1 MKI67 MOB1B MOB3B MORC3 MRPL20 MRPS16 MRPS18B MRPS27
MTO1 MYB MYCBP2 MYL6 MYO18B MYO9B N4BP2L2 NAMPT NBAS NCALD NCAM2 NCKAP1 NCOA4 NDFIP1 NEB NFATC2IP NFATC3 NFIA NFYC NIBAN1 NKTR NLK NOP58 NSMCE2 NUCB2
NUP210 NUP98 NVL OCIAD1 OGA OSBPL3 OSBPL8 OSTC PAN3 PAPOLA PARK7 PARPBP PAXBP1 PCDH9 PCDHB16 PCNT PCSK6 PDCD6IP PDSS2 PHF14 PHKB PIP4K2A PJA2 PLCL1 PNKP
POLE PPIP5K2 PPM1B PPM1E PPP2R5C PPP4R3B PPP6R3 PRAME PRDM10 PRDX1 PRKAA1 PRKCA PRKD3 PRKRIP1 PRRC2C PSMB1 PSMC2 PSMD5 PTK2 RAB11FIP1 RAB28 RAB2A RAB6A RACK1 RAD23B
RAD51B RAI14 RANBP1 RANBP9 RAP1GDS1 RAPGEF2 RB1CC1 RBBP4 RBM26 RBM39 RBMX RBSN RC3H1 RC3H2 RCC1 RELN RFC2 RHBDD2 RHD RHOA RNASE3 RNPEP RNPS1 RORA RPL15
RPL22 RPLP2 RPS14 RPS2 RPS8 RRP15 RSBN1L RSRC1 RTF1 SACK1A SBF2 SCAF8 SCAP SCFD2 SCLT1 SCN9A SDC3 SEC14L1 SEC31A SEMA3A SENP1 SENP7 SEPTIN11 SEPTIN6 SEPTIN9
SETD2 SETD5 SETX SF3A3 SH3GL1 SHLD1 SIK3 SINHCAF SLC19A1 SLC1A5 SLC20A2 SLC25A2 SLC25A3 SLC25A42 SLC33A1 SLC35F5 SLC39A11 SLC6A8 SMARCA2 SMARCC1 SMC4 SMCHD1 SMG1 SMIM44 SNAP29
SND1 SNX9 SORBS1 SOX6 SPG11 SPOP SPPL3 SPRED2 SPTBN1 SRBD1 SRRM2 SRSF4 SS18 SSBP2 SSBP3 SSR1 ST6GAL1 STAU2 STK40 STXBP4 SUGP2 SUPT16H SUPT6H SUPV3L1 SYNGAP1
SZRD1 TAC4 TACC1 TAGLN2 TANC2 TAOK1 TAPBP TASOR2 TAX1BP1 TBC1D14 TBC1D22B TBC1D5 TENM1 TEX10 TFDP2 TFG TFPI TFRC TGFBR3 TGOLN2 TMEM131 TMEM39B TNIK TNRC6B TOR1AIP2
TPR TRAK1 TRAM2 TRIM28 TRIOBP TRNAU1AP TUBB TUFM TUSC3 TUT4 TWSG1 TXLNG TXNL4A TYK2 UBAC1 UBE2L3 UBR1 UBR4 UNC13B UPF2 URB2 URI1 USP15 USP24 USP32
USP48 USP7 UTP20 VIM VPS13B VPS35 VPS35L WAPL WDPCP WDR7 WRN WTAP WWC2 XRCC4 YARS1 YDJC YEATS2 YES1 YWHAQ ZBTB11 ZBTB38 ZFAND3 ZNF124 ZNF521 ZNF83
